Tandem Insulators Contacts Topological GSE138646 5
Mus musculus, Enrichr library RNAseq Automatic GEO Signatures Mouse

Study: GSE138646
Set type: genes differentially expressed between conditions of a GEO RNA-seq study

Up-regulated or higher (250):
Cimip5, Mei4, Pou6f2, Gm21093, Slc60a2b, Dok7, CR974586.1, Amn, Rem2, Gm20518, Ufsp1, Amigo2, Zfp663, Ecel1, Nlrp6, Adck2, Entpd3, Zfhx3, Robo2, GM10717, Srebf1, Ccdc40, Kcnrg, Ace, Phf13,
Ddx3y, Usp42, Stk26, Fstl3, Ttc17, Htr1b, GM10800, GM20671, Trpc7, Slc4a5, Cntfr, CR974586.2, Zfp689, 1700037C18Rik, Pelo, Deup1, Zfp882, Slc7a4, Magel2, Plac9, Fhdc1, Lrrc23, Pgpep1, Ltb4r1, Dach1,
Kdm5d, RP24-267I21.3, Ybey, Slc27a2, Pde1c, Kif27, Lpin1, Rprd1b, Grm2, Rapgef6, GM10721, Ttll9, Msx3, Hspbap1, Eif2s3y, Tmem177, Pde10a, Pnma1, Mplkip, Fam216b, Scyl2, Rxrg, Zfp169, Arl4c, F8a,
Lzts2, Pcdhac2, Fbxo46, Six3, Zkscan14, Mocs3, Eif4ebp3, Map3k14, Slc45a3, Mus81, Bean1, Prr32, Zfp521, Ntrk1, Slc10a4, Ugt1a6a, Zfp879, Gm7332, Gpr75, Tektip1, Acrbp, Gm13167, Kcne2, BC021891, Bloc1s2-ps,
Ccnb2-ps, Ift70b, Nexn, Kcnj13, Zfp324, Srf, Zfp677, Gm27029, Stard10, Zfp286, Sppl2b, Loricrin, Elapor1, BC030500, Crb2, Get1, Scml4, Ttr, Kctd7, Cfap52, Zfp873, Lhx8, Chrm4, Evpl, Cfap126,
Tob2, Esrrg, Acvr1c, Spire2, Ankrd55, Zswim3, Ubxn10, Slc18a3, Cnnm4, Cacna2d2, Zc3h6, Pi16, Lrsam1, Strip2, Pde7b, Simc1, Ccdc184, Cdo1, Slc5a7, Dgkk, Slc39a13, Mfrp, Plk5, Zfp467, Gm14308,
Spout1, Slc35d3, Meis1, GM20499, Bcdin3d, Zc3h10, Scrt1, Tcf7l2, Zfp341, 1700102P08Rik, Nkx2-3, Tmem231, Fam222a, Rnpep, Aqp1, Grik2, Rbms3, Tcp11, Zfp658, Klhl14, Tpbg, Cfap70, Asb2, Zfp110, Ugt1a6b,
Gpr150, Dchs2, Bcs1l, Amer3, P2ry1, Zfp84, Sox8, Cdh3, Rsph1, Zfp72, Smad7, Tspan9, BC067074, Cklf, Slc10a3, Hs3st5, Ikzf1, Gbx1, Tenm3, Rpusd4, Lime1, Drd2, 0610009L18Rik, Zfp82, Slc29a2,
Crocc2, Peli3, Cbx4, Harbi1, Uty, Fam161a, Lingo3, Sdr39u1, Arl4d, Ccdc24, Spint2, Pcdhb5, Frem2, Adora2a, Isl1, Hspb3, Ppp1r3f, Kctd8, Trim47, Cldn2, Rhov, Tmem107, Wfikkn2, Ccdc17, Gm20517,
Smarcal1, Foxj1, Btbd2, Otx2, Cldn23, Thnsl2, Chdh, Folr1, Cited4, Crabp1, Krt18, Nthl1, Bhlhe22, Klf5, Cbx8, GM10718, Nkx2-1, Zfp174, Zfp59, Clic6, Rpp25l, Dtx2, Drd1, Cox11, Sox9

Down-regulated or lower (250):
Gstm2, Spred3, Terf1, Lamc3, Itm2a, Col5a2, Zfp106, Eps8l1, Dennd1b, Gcsh, Ddr2, Lcp1, Dusp6, Abcg2, Mrc1, Adam12, Slc13a4, Kdr, Nadk2, Vtn, Abitram, Cthrc1, Il17rd, Birc3, Wwtr1,
Edn3, Haghl, Ppic, Rdh5, Lama4, Gas2l3, Cd34, Gfra2, Rnf141, Shc3, Bicc1, Pcdha9, Col1a1, Gm13835, She, Man2a1, Crtap, Foxc1, Ttf2, Slc6a20a, Rspo2, Mob3b, Marchf1, Ccar1, Npr3,
Cenpf, Ctla2a, Msn, Cxcl12, Cd36, Reep3, Flt4, Mcam, Gnl2, Ca13, Slc26a2, Pcdhac1, H2-Q4, Col23a1, Sh3pxd2a, Hmgn5, Prdm6, Lpp, Nbl1, Rgs5, Lamc1, Lama2, E2f1, Fstl1, Kank2,
Slc9b2, Col1a2, Plagl1, Apod, Aebp1, Nid2, Slc38a4, Pf4, Pcdha11, Bmp5, Llph-ps2, Tigit, Tgfbr3, Cgnl1, Gbp9, Ly6a, Lox, Enpep, Lgals9, Wnt5a, Sned1, Atf5, Abca9, Sult1a1, Smoc2,
Serping1, Anln, Lgals1, Anpep, C2, Lepr, Etv5, Itih2, Vwf, Mib1, Pcdha5, Stab1, Echdc1, Pcdha6, Nupr1, Igfbp4, Ogn, Islr, Syne3, Hacd1, Tns1, Gng11, Apold1, P3h2, Pcdha7,
Lats2, Bgn, Zfpm2, Col5a1, Rspo3, Slc39a8, Cfh, Vamp8, Phldb2, Serpind1, Col6a3, Alx3, Cd93, Pcdha3, Aspn, F13a1, Itgb1, Itga1, Prorsd1, Trf, Grb10, Col9a1, Cd163, Tek, Tcf7,
Col3a1, Ms4a6c, Slc2a9, Klf4, Tgm2, Uaca, Dok6, Tgfbr2, Tfpi, Uap1l1, Itih5, Tal1, Igf2, Lipo3, Fam135b, Col6a2, Fn1, Lamp2, Nek6, Ccne1, Depdc1a, Slc22a2, Csf1, Pcdha2, Tmem64,
B2m, Il4ra, Trpc5, Pcdha8, Itga6, Cp, Hsd17b12, Elac1, AC149090.1, Lrrc58, Fkbp7, Pcdha4, Pcolce, Ifi27, Fam43a, Clic4, Mrgprf, Myl12a, Adss1, Postn, Pcdha12, Golm1, Angptl2, Fkbp10, Tbx15,
Hfe, Colec12, Angpt2, Erbin, Kif23, Slfn9, Nid1, Mki67, Calu, Stom, Tcf19, Abcc9, Col13a1, Cln6, Cped1, Adamts9, Tfap2b, Adamts12, Rcsd1, Cd2ap, Ror1, Fmod, Spry2, Hspb1, Pold4,
Peak1, Mgp, Cdh5, Col18a1, Ptgds, Mrc2, Slc22a8, Col16a1, Dpy19l1, Crabp2, Ammecr1, Wfdc1, Rell1, Igfbp6, Rassf8, Crybg3, Nkd1, Col4a1, Pttg1ip, Copz2, Vamp3, Thsd4, A530084C06RIK, Dab2, Cd248
